Organism: Homo sapiens
Source: Harmonizome dataset LINCS L1000 CMAP Chemical Perturbation Consensus Signatures
Set type: small molecule perturbation
Association: gene-small molecule associations by differential expression of gene following small molecule perturbation
Measurement: gene expression by L1000 assay

Increased expression (229):
SOCS2 PSME1 THAP3 IFITM1 YPEL1 DNAJC15 CYP4F2 FEZ1 GP9 IFIT3 PCP4 LANCL1 C1orf174 CD244 FAM162A FAABTP FARS2 SNCG ASPA BEST1 LIN7B TUBD1 IFI27 GNLY OCEL1
STX8 KLRK1 MMP17 IFT25 GMPR S100A13 ATP5PO TUBB4A TARS2 ISL1 HBQ1 LYRM9 ACTR6 MRPL44 ADARB2 ZNF329 TMSB10 ALAS2 PTGDS ABHD10 ELP6 HAGH KLRD1 S1PR4 HAAO
HABP4 TRAPPC4 CADM3 PRKG2 TMEM35A SPINT3 SPCS3 NAT8B IFI35 RIMS1 MED31 H2AC8 TTC1 GGPS1 COX7A2 RBFOX1 HBD ANO3 TSKS FKBP1B TRAIP ZNF362 ACBD4 CASP1 GZMB
GVINP1 BLK ANGEL2 HSD17B8 CIB2 SULT4A1 PRPH ETV7 PAGE4 ADAMTS8 GEMIN7 ORC5 BST2 VDAC3 MRPL22 FGF23 SUPT4H1 TAF11 PSME2 LAMP5 STMN1 ANKRD40 FRG1 AURKA EPB42
LAX1 ABCB1 BCAS1 HBBP1 CARTPT HAPLN2 ALOXE3 MPHOSPH9 CACNA2D3 ZNF544 PIM2 KCNMB4 H1-4 RARRES2 THYN1 ACTR5 TMEM165 PDZD7 PLGRKT CD8A FOXN3-AS2 ADIRF TARP GLT8D1 NDUFA8
PAX2 MFAP4 OASL EPHA7 RBM22 PTTG1 LACTB2 IP6K2 TYRP1 PRKCB TMUB2 SEM1 RPP30 TMEM106C KLF1 HMGN3 GNAL ZNF264 CD160 NUDT2 NCR1 NENF LOC283683 SLC50A1 PRM1
CTSF PPIH NKG7 SLC35A5 PDZRN4 RPH3A HMGB2 MRPS15 RDH14 ACSL5 XPNPEP2 LY6G6D UBB CDH7 ATP1A2 ADRB2 AURKB OTULINL CCL5 NDUFA3 H2AC14 C7 H2AC18 SPCS1 RNF43
EXOSC9 MRPS31 MADCAM1 HPF1 RSAD2 TXNDC15 TMBIM4 FXYD7 CHST12 SP110 MASP1 TRIM62 KIR2DS4 TENT5C ATG3 SPAM1 MYO16 SAR1A DNM3 CMC2 MYO1F OGN SPATS2 NDC80 ZMYM1
MEOX1 SYNGR1 TYROBP MEST C1GALT1C1 RALGAPA1 ZNF226 SPC25 AGA ITGB3BP GZMH TRAPPC3 TEFM PPFIA3 MED7 CAMLG TFAP2A DKK4 PPCS SYT1 OBP2A SERINC3 HOXC5 HOXD9 FRZB
ABI3BP POLR2G CACNA2D2 GLRX5

Decreased expression (203):
ZNF395, FNDC3B, TRAF3, RAB3GAP2, RBM47, PKM, PCBP2, PHLPP1, DNAJC10, PSMG1, SETD5, SYNJ2, CBX6, PER2, ART3, FAM13A, MYH9, IPO9, KTN1, SNX7, GRB14, TASOR2, CDH12, ARHGEF6, USP34,
IGFBP3, SNX13, CORO7, CDC50A, GGA2, EIF6, OSBPL3, NCOR2, CHD9, FLNB, POGK, N4BP3, PHC1, TJP1, SOCS1, ARL4C, SERPINB5, MACF1, ABCA1, CLEC16A, SSH1, ARMCX2, CTSZ, NFKB1, AHCYL1,
ENTREP1, LPP, DIP2C, SCMH1, AACS, MCFD2, ASH1L, BAZ1B, TNS3, PLEKHS1, POLDIP3, ARID5B, CAMSAP1, RTN4, ZFHX3, TCF4, PCBP1, ATP13A1, STEAP3, CBX5, MIEF1, RFTN1, CBL, KATNIP, ATP9B,
ILF3, DNMBP, DNMT1, CTSB, PUM1, ARHGAP32, HEBP2, VPS13D, DST, STX4, SMARCA1, ECHDC1, PDIA5, SAP30L-AS1, GSPT1, CHM, PODXL, PFN2, HIPK2, GOLGA4, CSNK1D, SLC43A1, DDB1, MED12, BCR,
E2F5, HUWE1, TYK2, IPO5, NFIC, MDN1, SHMT2, GMIP, DENND4A, BCLAF1, TCF20, NBPF10, MALT1, RBMS2, PTPRF, ZBED4, SLC38A7, SPRED2, PWP2, ACTN1, GSE1, AP3D1, LONP1, FOXD1, TMEM43,
TERF2, TRIP11, JAG1, PES1, IKBKE, PPFIBP2, DAZAP1, ZNF281, KCNN3, NOTCH3, RANBP2, PALMD, FAM120A, EDEM3, CDC42BPB, RPL27A, SLC23A2, HOOK2, RHBDF1, CLIP1, SMARCC2, NAA35, RRP12, KLHL12, SORBS2,
UST, PPP2CB, ZC3H7A, RSU1, FHL3, WDR1, SUSD6, MLXIP, FARP1, OBSL1, LMNA, ZC3H7B, NEIL1, EHBP1, PFKP, PLEC, PLOD2, PTBP1, INAVA, SH2B3, CAPG, HIVEP1, WDR77, CARS1, INTS3,
NF1, TTC3, LTBP2, ARMCX3, CLASP1, EHF, TBC1D1, RASA2, SH3BP5, IL36R, EIF4H, SIRAL2, BID, NPAS3, SERP1, ADAM9, SDC2, INSR, SATB1, ARHGEF28, TNFSF15, PLXNB2, UNC119B, RGS13, HELZ,
IPO7, ARAP1, BICD1

Gene list: BRD-K76654183
